vitamin c homo sapiens gpl570 gse11919 chdir (part 2 of 2)
Homo sapiens, Enrichr library Drug Perturbations from GEO 2014

Study: GSE11919
Set type: genes differentially expressed after treatment with a drug or compound
Resource: http://www.ncbi.nlm.nih.gov/geo/

Up-regulated or higher, continued:
ENDOD1, NABP1, RPS18, TCAF1, NDRG3, PLPP2, PSG1, STAT1, IQSEC1, ENOX1, SDHC, PRKAR2A, COPB2, LOC391132, TCP1, MAST3, SRSF11, CCNI, CDS2, GFPT1, LOC641776, WIZ, ZDHHC5, STMN3, PPIL4,
MAGI1, AASDHPPT, NXPH4, NEGR1, RPS11, TUSC3, TRA2A, RPS20, STK3, HNRNPH1, RWDD4, LOC100507237, FZD6, RFTN1, GAS6, FBLN1, PFKFB3, RNF141, SERTAD4, CD247, AFF4, KIAA2013, TBC1D9B, RPL15, KIZ,
GRIPAP1, ZNF410, ZNF638, UGGT1, DENND5B, SLC23A2, TKFC, RYBP, PRDM16, GABARAPL3, KRT19, BBC3, SAP30, KIAA0894, SLC25A37, KDM5A, PTPN11, PVT1, CLIC3, ASAP1, SUPT5H, BRD3, XPO1, MAN2B1, CAB39L,
ESYT2, RPL13, KDM6B, RPL27A, FBRSL1, ADAMTS1, KPNB1, TGFBR2, LOC100130417, ID4, MEF2C, PGAM1, DPH5, DAAM1, XXYLT1, NAA20, KRTAP1-5, VPS39, CEP20, FAM199X, ST18, CCDC152, STS, CBFB, OTUD4,
SLC46A1, CERK, CHP1, KMT2A, ACTN1, KDM5B, KMT2C, N4BP3, LOC100288911, DPYSL4, TM9SF3, DIP2A, CENPV, PLS3, ATG12, ZMYM2, PRDM16-DT, SLC35D4, AKAP10, SEC11A, AGFG1, ZNF281, SLC22A15, PLEKHG2, PDHB,
SMARCD3, NACC2, TFRC, FZD1, RPS25, MTMR12, USO1, RAB18, SLC24A3, UBR5, ENTPD7, AKTIP, HECA, UBL3, GOLGA8A, IGF1R, FSCN1, YIPF5, SLC25A23, SRSF1, CPSF6, OSTM1, SHMT2, MOB2, RPS4Y1,
YIPF6, FBXL4, HAGH, DYNLT1, HIPK3, GALC, KIRREL1, UBE3B, PRRC2C, CDO1, RTF1, HSF1, PSMB4, IL17RA, TCEA1, CSAD, PPP1R2, TUG1, DNAJA1, EIF3L, ZMYM5, TDG, ZNF672, CERS5, KMT2E,
ALG13, MAGT1, FBXW12, ZCCHC2, ADPRM, DDX50, LAYN, EFR3A, LRP6, LINC00673, ZNF251, SRGAP2C, TUFM, EDN1, ITGB5, CD99L2, RSRP1, ZRANB2, UNC119, APBB1, IRAG1, COTL1, EIF3F, DRG1, FBXO21,
EMX2, GLIPR1, PDLIM2, PDE11A, GFOD3P, SEC61G, ADAMTS9, DESI1, LCE1B, CFL2, HOXB-AS3, KDM2B, RLF, MTMR4, LOC100506295, CLIP4, RNF41, MTFMT, AKT2, CHLSN, TWIST2, PLOD2, ACAA2, LIMCH1, AIP,
ARPC1A, HSPB1, PARD3, IL7R, PPP2R5E, FGFRL1, IGFBP4, PSMA3-AS1, MYLK, CEBPD, TACC2, PRKCE, WASF1, FHL1, LRATD2, LARGE1, PARN, STAG2, DRC9, CUL3, HERPUD2, MICAL1, DHRSX, TNKS, NECTIN2,
TMEM60, RPRD2, LEPROTL1, LOC440434, ZNF117, FCGRT, KEAP1, SMIM11, PFKFB4, AMZ2, TBL1X, TRIM44, MAP4, UNC45A, RANBP9, SLC38A2, FAM220A, HSP90AA1, ZNF503, ARK2N, CIRBP, MAGEE1, SLIT3, FAM32A, PGGT1B,
G3BP2, MAPK9, RNF135, KRTAP1-3, ERBIN, RHOD, SPOCD1, LUC7L3, POLR2J2, DGUOK, ZNF667, RPS16, IFT43, VSIR, ABI3BP, SERINC3, LNPK, CLDND2, FXR1, JPX, YWHAG, PREPL, CNOT1, SLC7A11, PPP3CA,
LYRM4, PSMF1, PPP1CB, USP33, ARPC2, OSER1, LOC23117, POLK, SDC3, USP34, PHACTR1, RHOA, VDAC2, VEZT, RPS12, RPL10, SLC22A3, NORAD, AGBL5, CBFA2T2, EIF3M, HOMER1, SLC25A6, PRKCA, CCDC73,
RNPS1, AP2S1, METTL26, MSRB3, TENT4B, PTPN14, CSNK2A2, PEDS1-UBE2V1, GOSR2, HOXB3, KCNK6, PFKP, EEF1D, COPB1, NFATC1, MEF2A, NUPR1, CYBRD1, EGR3, DNAJC7, LDHC, MEX3B, FGD5-AS1, MAP3K20, CLU,
PHYHD1, DARS1, FGF14, NPR3, ZBTB44, LOC100294337, EIF3G, KNL1, LGMN, ENO2, WNT5B, IRF2BP2, SAMD11, TSPAN18, RAB3B, SESTD1, PHACTR2, TESK1, CST2, LARP4B, BRD2, UBE2G1, CALCOCO2, AZIN1, PBK,
PSMC2, REST, ZNF780A, ZFAND2B, EEF1B2, CCDC47, DKFZP547E087, DNAJA2, KCTD15, C5orf46, TOMM22, E030019B06RIK, TM9SF2, CHIC1, FER1L4, TRIB3, SIK3, SLC44A1, DGCR6, CDIP1, SCG2, RPS2, GRAP, ATG9A, RPLP0,
MAP2K5, GSDME, TRIM2, RYK, LRRC37A3, VMP1, CACNA1C, MMP24, UBR3, EZH1, UBE2E1, NOTCH2, ZNF622, ATP6V1H, CBX7, ATP11B, SEPTIN11, WASHC3, ALDH3A2, LOC100507448, SPOCK1, CFAP36, ZNF703, STX16, DEMA1,
HIPK2, LOC100506266, KAT6B, DNASE2, NTM, RPS3A, NDN, TVP23B, POPDC1, BTBD19, CHST3, ASXL1, SRGAP2B, LIMS1, TRIOBP, TOR1AIP1, HNRNPA3, RIOK3, HSPA8, TRIM3, OSBPL2, DDX6, HAX1, VDR, RALGAPB,
TNS1, WASF2, LUC7L2, DUSP1, PIAS1, PSMD10, ZC3H11A, GNAI2, RBPMS, CTSA, WDPCP, STAU1, DDR2, ANP32B, NME7, CEP68, TRIO, KIAA0753, EPHB4, TRIM16L, KHDC4, PIGZ, SPATS2, MKRN1, SPTAN1,
HADHB, MAP1A, PPP1R3C, MFGE8, EEF1A1, TMEM127, DOK6, CASP6, PCYT1A, SNX30, PRKACA, DBN1, TSHZ3, CAT, DAZAP2, RND3, LTBR, BAMBI, METAP1, PTPRF, FKRP, MPHOSPH8, HOOK3, RAB5B, CCDC126,
MARCHF4, HSPA9, ALDH1A3, PTEN, LOC90246, LRP1, HCG2P7, POU2F2, LGALS3BP, ABCA8, BCL9L, PER3, RPL9, KDM3A, SLC66A3, GNG12, RPL11, IFFO2, ZNRF2, PLD3, COX4I1, NUDT22, WDR26, NACA4P, SIAH1,
LOC100506360, LOC130074, ZNF654, AGO2, NLRP1, SLAIN2, DACT1, MARCKSL1, UBAP2L, TM2D1, LDB1, SYNGR1, PRPF38B, ROMO1, DFFA, DKK1, BLOC1S6, KLC1, CNOT8, CYP1B1, RTL6, HMGA1, SCG5, RPL36, CST3,
MCAM, PXN, TMUB2, SH3BGRL, NFX1, TANGO2, PAMR1, RPL7AP12, NRIP3, UBA52, APPL1, MBNL2, UBE2B, GOLGA8B, RAB3GAP2, TSPAN3, SLC12A2-DT, TNFRSF10D, ACTC1, KTN1, SLC25A38, C8orf82, KIAA1191, CTBP2, DNAJC1,
MAPK12, FNDC10, MOSPD3, CALCOCO1, IGF2R, EEF1G, GID4, AGPAT1, JKAMP, MIR23AHG, PABPC1L, GOLGB1, PDLIM7, WDR1, MPLKIP, RNF111, LOC100129361, ZCCHC7, GUK1, ATP6V0E1, VGLL4, SYNDIG1, MYL9, SERPINE1, JAG1,
PRKRA, FGFR2, CSNK1D, SH3BGRL3, SNX12, OAZ1, CXCR1, RPL7, DLX2, HYAL2, PBX1, APOC1, PRKCSH, SEC24A, LOC100859930, SS18, CHMP4B, VASP, MAPK1IP1L, TNFRSF10B, LOC149478, RPL23AP7, RAB6A, MORF4L1, SH3BP4,
GART, DNAH3, SCARB2, C6orf62, MSH6, RPL7L1, LOC100289341, ZNF627, BLOC1S4, SNHG8, GPX4, TRPC4, LOC100190986, INKA2, DOK4, SCUBE3, TSHZ1, LOC100506860, PFKL, TMEM131, ADAM10, RAB21, DCTN4, TIPARP, FMN2,
B4GALT4, MPZL1, CPE, N4BP1, GCOM1, PAN3, PDE4DIP, PIK3C3, MICU1, EFNB2, PSMG3-AS1, PPP1R12A, GPR107, GTF3C4, C22orf39, ARL5A, LOC729580, S1PR1, TMEM41B, GPRC5A, ARB2A, TANC1, MXI1, BTN2A1, ZNHIT3,
P2RX5, TCIM, SOS1, NEXN, NQO2, YPEL3, LOC645739, TNRC6B, CFAP97, HSBP1, ALDH1B1, FSTL1, PRKAA1, BNIP3L, TENM3, ARL4D, IER3IP1, SERTAD3, RPL14P1, PPFIBP1, ACLY, PYGB, MYL6B, LOXL1-AS1, DUSP3,
PTPRM, TALDO1, LOC338620, MRPS33, TLK2, TFAP2A, LATS2, FAM161B, IST1, FRAT2, PAWR, TMEM267, CTNNB1, FGF2, MTURN, MGST1, PSME3IP1, FADS3, TENT4A, HDAC3, DTWD1, KLHDC10, CAST, SSTR1, MINPP1,
CRACR2B, TNKS2, SNRPN, SMG1, RSBN1, SIRPB2, NUB1, KCMF1, DPP8, SLMAP, PTOV1, LYN, CDR2L, IARS1, PLOD1, U2AF1L4, IARS2, RNF103, EPHX1, DKK3, MZF1, VDAC1, RNF145, HMX1, AMPD2,
SYVN1, ITGA5, PCAT6, GNAZ, TGFBI, UBE3A, ARHGEF4, ITGB1, ZRANB1, SSR4, PXDN, UBR4, CAMKK2, GSX2, DHRS3, VCAN, LOC440944, PRR13, GNS, FBXO9, C8orf74, EIF2AK2, SEPTIN7, CHST6, RBFOX2,
MT-ND6, ADIPOR1, CSDE1, STYK1, UTP23, ISCA1, VTI1B, C11orf96, MRPL57, BICD2, MOB4, RNF170, DNAJC5G, CCHCR1, TOR1AIP2, RSPH3, PPP3CB, GBE1, DSP, PDLIM5, NKTR, VEGFA, DYNLRB1, TUBB, PTPRJ,
SPAG7, GNL1, CD2AP, BMS1P1, SFRP2, CDC50A, IL11, ABCA1, EVI5L, GET1, IGIP, MALAT1, HACD1, FERMT2, YPEL5, ADH5, PLCB2, LOC100128868, MIR210HG, IRGQ, AKT3, CHD9, RPRD1A, PIGP, TES,
LOC283788, NOMO3, CUX1, RBM24, DNAJC11, KPNA3, PCYOX1, MSL1, AKT1, APLP2, RDH10, NHSL3, PPID, LRWD1, DAXX, ATP5MC2, ARHGEF7, LOC100507248, FEM1B, SBF1, ZNF862, SLC48A1, SAMD1, NR2F2, SERTAD2,
SNHG1, CALD1, SDC4, ZNF587, DCAF6, MPHOSPH10, GTF2F1, MRPS6, MTA1, FTH1, MSRB1, SEL1L3, CLN5, MGAT4B, ARID4B, RAB6C, RPS28, CYB5D2, HIGD2A, COA8, RAB3GAP1, CRKL, MYH2, PIGB, CNOT7,
HILPDA, AOX1, ALAS1, PRR11, DDT, CCDC74B, ARIH2, MIGA1, ROBO4, NDUFA13, GREM2, OSR1, ADRM1, SNURF, LMO4, RNF13, USP9Y, UQCRH, JTB, JAM2, MBOAT7, DOCK5, LMCD1, COX19, ETNK1,
NKAPD1, COL4A2, SEZ6L2, ADCY6, ASS1, CSNK1E, ZNRF1, LOC100505876, YTHDC1, SETD7, PCDH9, PCDHGA4, CLSTN1, COL4A1, BDNF, IGSF9B, KIF3B, WARS1, KRTAP13-1, HRCT1, TPD52L1, FAM222B, RTN3, SNX25, LOC100508342,
NDUFA7, RRAGA, SOX9, ZFP426, VPS4B, CAPN7, UBE2Q1, DYNC1H1, ACOX3, AP2A2, UBE2D2, FILIP1L, FASTK, ZC3H15, ZYX, OLFR684, MKRN2, NT5C3B, THOC7, CDC73, CMTM7, SBNO1, PRNP, A4GALT, RPS10,
HEG1, PFN2, FOXJ2, CCPG1, ODC1, ZNF623, SAP30L, WNK1, PRKD1, C6ORF50, KANSL1, ITGA2, MYH1, LUZP6, HRAS, ZER1, BBX, TSG101, ITGBL1, ABAT, GHITM, WWP1, RPE, DNAJC5, ECH1,
DCAF10, NDEL1, DEGS1, MAML2, ZSCAN29, REEP5, RHEB, CDKN1C, KAT6A, NSD3, TFE3, SULT1A4, HSPG2, COL5A1, IFNGR1, HMGCS2, GTF2IRD1, TRAF7, YIPF4, CUL4B, MIR503, GATD3, LOC220906, COX7A2, TLN2,
YY1, RUFY3, RBM44, MAP1LC3A, AMMECR1L, SSH3, SMARCC2, DPYSL2, EIF2S3, WNT5A, CHPT1, PYROXD1, TTC28, SEMA7A, SNORA14B, CCDC71L, GPI, RSL1D1, MPRIP, SON, EIF3I, KCND3, ELFN2, TBC1D16, LOC100507507,
CCNL2, TUBGCP4, RCAN1, ISLR, SSBP3, P4HA1, SOX5, FNBP1L, SPATS2L, CSRNP1, ZNF710, SLC49A4, SLC16A4, SRSF3, ILRUN, IVNS1ABP, TCEAL3, ROCK2, SEC24B, SNX3, DNAJA4, BROX, ATP6AP2, DCTN1, MPC2,
NR1D2, INSR, CEP170B, SMIM7, TSPAN11, NCOA5, DCLK1, HSD17B7, ATAD1, SNORA21, MAPK8IP3, MIER3, ABHD17B, FLJ44342, APOL6, STRN3, PTH2, PTPRS, PPP4R3B, IREB2, ZNF358, GDI1, NAE1, CAPZA1, ANO6,
SF1, NISCH, ZMAT2, HSPA1B, CMBL, BSG, SLC35E2A, ZNF426, TSPYL5, RHOG, PHAX, ZMYM4, LACC1, FAT4, PAX3, SLC9A1, PDHX, TMEM135, PMS2CL, LARS1, SLC67A1, ERF, PRDX6, DDX5, SPG21,
GAPDH, EIF3C, ZNF248, GRB2, FAM13C, SMC5, IRX2, KLHL7, PCGF2, PLA2G4C, FOXD1, MXRA7, MBOAT2, LTBP3, MRAP2, SYNC, FTL, GGA1, OSBPL1A, RBM14, LBH, MED1, NMT2, MID1, RP11-217H1.1,
ZGRF1, TBC1D3G, TMEM47, CAMSAP2, PGF, PCDHGC3, ELMO2, ARID2, STK35, EFEMP1, TMCC1, WDFY3, ATXN10, EDF1, KCTD11, SNHG5, LOC100288778, ANP32F, CRYAB, BNIP3, LOC728061, TCFL5, CDIN1, PARVA, FNDC3B,
PGM1, PTTG1IP, MUM1, RWDD2A, LCLAT1, SIGIRR, PRPF8, PDGFC, MPPE1, NPHP4, UEVLD, STC1, HACD3, CPNE3, TCF7L2, ADCY9, SELENOM, ZNF160, LOC100129406, BCL6, FAT1, C14orf132, ZBTB18, KYAT3, CGGBP1,
NOTCH2NLA, OSBPL8, MATR3, MARCHF6, WASF3, GYS1, IL22RA2, ASB16-AS1, RBM25, CDC5L, RPL14, ATF7IP, CSNK1A1, KLC2, MIP, ADAMTSL4, DDX3X, RASEF, SCOC, SMARCAL1, NPR2, LRP12, MLLT10, FAM85A, DNER,
EFEMP2, GAREM2, COPS8, NFIC, DOCK7, G6PD, ACADVL, RPL31, IFT22, USP4, ZNF44, FMN1, RPL32, VKORC1, MINDY1, RAB4A, CHRNA9, LTBP2, ZFTRAF1, SOWAHC, C18orf32, RP9P, RNF216, NF1, RARRES2,
SLC6A1, MEG3, LINC00607, RAB22A, TEAD1, GLG1, CALU, FLNB, LDB2, NCOR1, ADAR, H2BC5, MYOF, ZKSCAN1, MAML1, PDCD6, BIRC2, FHL2, WASHC4, SMIM3, DHX32, SYDE1, ADGRL1, GABBR2, EMX2OS,
SPCS2, TEAD3, PPP2CB, YME1L1, PCNX1, TPM2, CCDC9B, RMDN1, TSEN34, PPL, BMPR2, KRT18, RPL28, RPS23, GALNT10, FOXL2, MTRF1L, DAPP1, PPDPF, MAP3K7, HNRNPA0, KCTD10, CRIP2, RPL4, C1orf52,
ITM2C, NCKIPSD, GNB1, NOP53, FZD8, CNN1, EPAS1, MIEN1, KMT5B, ALDOA, HAB1, RBCK1, FAM234A, ZBTB3, DCUN1D1, VIT, PPARA, LOC286272, GCNT1, RSPO4, ACAT2, SLC35E1, LIN7C, IPO5, IQCE,
HSCB, PRKRIP1, ZNF252P, ATRN, FBXO42, CA12, EIF1, BAIAP2, SPRYD3, MINDY2, SCAF11, FICD, LOC284801, RHBDD2, IDS, KDM7A, KANK2, IPO9, CD164, LAMP1, ITGA8, SGCB, SLC25A29, HBP1, MIMS2,
PPP1R12B, TGFB1, LOC100506631, FBXO11, SLC30A9, SNX1, TMEM200A, ALOX5AP, CSTF1, IL13RA1, 8030462N17RIK, SERAC1, CIAO1, PSG5, DGCR8, RAB20, ZNF326, ANTXR2, DST, GOPC, MGC4771, EGR1, PRKX, TPM1, MARF1,
ANKZF1, RALGDS, ELL2, ARHGAP17, SUGP2, PGK1, TTC39C, FAM193A, DBR1, CD44, EIF5B, LOC100507653, SLC66A2, VCL, PWP1, ARID5B, RGS2, LMF1, HAPLN3, BTBD2, EPB41L5, TP53I11, CDK13, LDAF1, LOC145474,
HSPA14, CRK, CUL1, PACSIN2, MAPRE3, PON2, TAGLN, SLC2A1, MOB1A, AMZ2P1, PDCD7, RPL7A, LITAF, MBNL1-AS1, ERGIC3, F2RL2, BTG1, IDH2, PCK2, THRB, APOBEC3C, KCNMA1, BUD31, DVL3, ZC3HAV1L,
CRTC3, LOC729148, LINC00621, TMEM263, KLHL2, TRIM8, SRSF4, RPS15A, PAM, RPS14, LYRM2, PTER, FBXW11, DYRK2, CEP126, AKIRIN2, ABCD3, DEXI, SLC4A7, PDK1, DRC5, NID1, OCIAD1, NBR1, BIN1,
SOCS6, MFF, NCOA1, ETFRF1, ENSA, ZBTB1, KDM4C, GM97, MPP2, SNHG32, NXPE4, RNF139, CHMP1A, MBD2, EFCAB14, LURAP1L, TRIM13, FEZ2, TACC1, LOC100134445, MTCH1, MTR, LOC100506614, EXOSC6, TMEM31,
SRRM2, ST13, LOC350615, RBL2, MAGED4, PTAR1, AKR7A3, MRAS, RSL24D1, RFX7, PCNT, TNFRSF21, TBL2, CTBP1-DT, LIMK2, MYO1C, VLDLR, KIF1C, TPM4, SLC9A3-OT1, ATP8B1, HSD17B6, CIAO2B, SELENOS, UNK,
PDE1C, AP2M1, GTF2A2, STIM2, CREG1, SKI, CLEC3B, AKAP17A, KRT7, MKLN1, SKIL, TLE4, NAA60, ACAP2, MIF, FHIP2A, CENPBD1P, CHORDC1, ADRA2A, DNAJB4, ZDHHC7, CDH13, CLINT1, BHLHE41, ADM2,
PRMT2, LHX9, PIGN, STRN, RRAS, PID1, TRAF4, LSM14A, VPS37B, POLR2E, MINK1, RHOC, LYRM7, XPOT, RBPJ, GALNT15, MLF2, TNRC18, NCS1, AGPAT3, MARCKS, SLC41A1, STX6, TAF7, PIK3R5,
ZNF337, SNORA64, LAMP2, SEC14L1, PER2, AEBP2, PEX5, MTCL1, AK4, DHX15, DNAJB5, ITM2B, YEATS2, NBEA, CORO1C, ZBTB7A, EN1, TOMM20, ACADSB, TLE2, HEBP2, TNIP1, NIBAN1, UBE2I, CPD,
MIMS1, METTL9, PPP6C, SLCO1A2, ENY2, CCNG2, ATP6V0C, TMPRSS11E, POPDC2, LOC732199, CD24, MAPKAPK5-AS1, EIF2S2, CEP85L, IER5L, PPFIA4, NPM1, HDGFL2, TM9SF4, CNIH1, MARCHF5, CTSD, KLC4, BPNT2, HK1,
2610015P09RIK, EEF2, PSAT1, MYO1B, SFRP1, AUTS2, KRCC1, GABARAPL2, LOC400642, RNF130, NTF3, SURF1, AKAP11, STX12, SPATA2L, SPRN, DAGLB, TRPT1, LOC100507328, EIF3D, NSA2, BDNF-AS, LOC440028, YIPF3, BRD1,
RPS27, WDR6, SFPQ, HAUS2, RAB31, SYNRG, ZBTB4, TBX3
